BRD-K41026056
Homo sapiens, Harmonizome dataset LINCS L1000 CMAP Chemical Perturbation Consensus Signatures

Set type: small molecule perturbation
Association: gene-small molecule associations by differential expression of gene following small molecule perturbation
Measurement: gene expression by L1000 assay

Increased expression (291):
RPS10, PCDHA2, NAP1L3, ZNF423, TXNL4B, SERTAD3, INPP5A, SCGN, IL21R, BBS7, MINDY2, MYT1L, PIK3R1, TRIB3, GLT8D1, LIN37, ARID4B, EPM2A, ARID3A, ADA, HOXC4, UPF2, ZNF345, ATXN1, CEP162,
LRCH1, BPTF, DUSP2, HAND1, PNLIP, NIN, TNFSF9, MN1, ASMT, CDKN2B, NDUFAF5, SLC66A3, SLC9D1, HOXC6, TRIM24, TCEAL9, NAT1, LRRC32, GPC4, TSLIG3A, DUSP10, E2F8, TMEM135, TIGAR, MYO1D,
DCAF6, HMGN5, DNAJC6, GPX3, SEPTIN6, WDR19, DCUN1D2, NR2C2, FABP2, DAD1, CALHM2, SH2D1A, PDCD4, ZNF197, IFT20, BNIP1, SSUH2, MAB21L2, LMCD1, KANSL1L, TDRD7, TEX14, PDS5B, POLG2, CAMKMT,
SYCP1, KIAA0586, SLC4A1AP, ZNF292, FKBP15, TNFAIP3, FBRS, FGF12, UBE2B, POLR3B, RAI2, VAMP5, CXCL10, SAP30L, RRAGD, IFI44L, RIOK2, SULF1, TNRC6B, ATG16L1, FMO5, FAM13B, RPS18, BCL9, ASXL1,
GPRASP1, EXOC6B, ZMYM5, MARCHF3, H2AZ2, ITGB3, RNF103, IFT22, CBLB, LRRN3, PPP3R1, IL1RAPL1, RWDD2A, FLRT2, JCAD, SLC38A1, DLX2, CDO1, CDKL3, TTC33, CHGB, KLHL24, BRCA2, SMIM7, SMIM2,
UIMC1, REEP1, CLCN1, STAG3, CNGA3, ATF7IP2, APAF1, ITSN1, NR1H3, ZFYVE26, DNM3, CSRNP2, ASPN, OSER1, SERINC5, RABAC1, OAS2, GOT1, ISG15, TAC1, MEOX1, FNBP1, USP16, DNAJB4, ALG13,
CCL20, RETN, NIT1, WAC, IL32, TAC3, PGM3, PIGA, EIF4G3, IRGQ, OAS1, IFI44, SLC1A3, ING1, WASL, PPP1R12A, CBX4, PRRC1, GNRH1, RNF19B, MARK4, LSS, IFI30, MYOZ2, MAPKAPK5-AS1,
ZNF473, YPEL5, PASK, NR2C1, MAVS, RIMBP2, CCN4, NXT2, DGKB, PDHX, NUMB, PKIA, CDK7, HEXIM1, KIN, GPRASP3, COBLL1, EDIL3, GNPDA1, SHOC2, SORL1, ATP2A2, CNOT4, RPL32, PLAG1,
KCNJ14, SEM1, ATAD5, TNFAIP6, JMJD1C, PKD1, EPHA7, DMPK, ZNF432, MKI67, IBSP, CCDC28B, SMG1, CEP72, EGR4, FAF2, NCAPG, CRELD1, MEF2A, RAB40A, OSR2, SEC31B, ADAM12, UAP1L1, HMMR,
ARPP21, BTAF1, ECH1, STMN2, OTUD3, RAB11FIP2, KLHL26, PIKFYVE, HOXC10, AOPEP, WDR37, PCF11, NECAP1, RGS16, PANK3, SPINK2, CRNKL1, TDRD1, TOB1, DNMT3B, EEF1A2, WASF3, PITX2, NAALAD2, MROH9,
WIPI1, FHL1, ADAMTS1, ACAA1, BRD8, IFI6, ENDOD1, PNP, HBEGF, GPATCH8, PNLIPRP2, ELF2, PWWP3A, PPP2R2B, CETN3, LGR4, RUNDC3A, ARMCX3, KCNAB1, CHD1, SNX11, MAP1A, DUSP22, GAP43, DDO,
SAMD14, KDM6B, ABAT, POLR3F, SPINK1, ZMYM2, ATP1A2, TIAM1, NMNAT2, CCSER2, ARL3, SVIL, IZUMO4, ZNF232, ATP8A1, BAZ2A

Decreased expression (289):
ENOSF1, ADGRA3, YIPF2, ZNF835, SCNN1B, KIR2DL1, MSRA, CADM3-AS1, IFNB1, GFRA4, GATA1, ALDH3A1, NAP1L4, DPAGT1, FRAS1, FN3KRP, IFNA7, RTL8A, XPO6, MGST2, CNTN2, SLC25A24, POLR1E, TXNRD3, TJAP1,
CD1A, KCNE2, ZER1, CCL23, EEF1A1, ELOVL1, NLRX1, NETO2, CLEC4M, METTL9, CCND3, GABBR2, PPP1R17, APOL5, PPP1R26, AP1M2, KCNJ10, CHRM2, U2SURP, DCHS2, FANCG, BARX1, KIR3DL1, P2RY2, AQP6,
PRPF19, NUP43, DENND2D, TUBB6, PTPN12, ATXN3L, LALBA, CA9, TYRP1, MTHFR, MPZL2, DCTD, TNNI3K, GPAA1, GABRP, CTNNA3, CXCR3, PHF10, TOR3A, DNASE1L3, PRKACA, RBMX, ACSM3, TCF12, NPBWR2,
FRS3, SOX21, OR1F2P, CYP4F3, PUM3, GAS6, BMP8B, NMU, PTPA, SEC14L3, HNRNPD, RUSF1, TBC1D5, CYFIP1, ST8SIA3, KRTAP2-4, BAZ1A, CLN6, SLC5A7, PPIEL, DNAAF1, KLK6, RNF138, TRAPPC9, CSNK1E,
IPO9, GPR37, C6orf15, RAD23A, PTPN18, CUL9, UBE2E3, CHST2, HROB, NTS, EML3, LBR, PCDHGA9, ERMAP, PTMA, TRMU, KCNK7, PKP3, OVOL2, TPM1, PFKFB4, SEPTIN9, NUP107, GPR173, PDGFC,
SPMAP2, RNPEP, ITM2B, TSPAN32, PCNX2, DKK4, CEP170B, TMEM134, SNU13, PPP4R1, MUS81, RRM1, DUS1L, TECTA, RDH16, ANP32E, STOML2, TOR4A, ELK3, KRT5, GPR143, PRAMEF11, ENAH, MMP27, ZNF358,
S1PR5, CAPN3, FGD1, KIFC3, FZD8, RNF208, PRY, AFG3L2, CC2D1A, TMEM223, HEATR6, FARP1, GABRB2, JHY, FAM149A, POLA2, ZNF76, CRHR2, TBC1D22A, OPN3, CTBP2, TLX1, MET, AMHR2, MKS1,
KLHL11, RNF8, PKP4, TRMT13, SLC25A10, PICALM, MYBL1, GPR132, POGLUT1, SPG21, DNASE1L2, PPDPF, CYP3A43, STAMBP, NFX1, APTX, SSRP1, NME8, FLRT1, SOX14, SDC1, ZNF528, HS3ST3B1, JPH2, CYP2C19,
POTEKP, MTCH2, FAM86C1P, NCR2, PCDH7, RPRM, GALE, THNSL2, TRIM44, MPST, SRI, COPS6, GRP, TSPO2, MLANA, CNGA1, PARP16, OGFOD3, IL36R, SUPT20H, CAV2, ZFP36L1, S100A2, TMEM63A, CRLF2,
SEC11A, TSN, PPIL2, PIGO, RCC1L, TMEM248, TNPO3, C6orf47, ANXA4, KANK2, ADAMTSL4, STAB2, GLO1, GPRIN2, S100A6, FHIT, P3H2, TTC22, GRID2, RAD54B, KLK10, IL13, SLC5A2, C1QL1, FOXE3,
ST3GAL4, DNAAF8, EMX1, PEX10, PRDM8, THAP12, WWC1, CA6, CLUH, AFTPH, WDR82, CACNG2, GOLGA8H, LDOC1, PEX6, DCT, B4GALT5, CDC14B, AZF1, OR2F1, DGKQ, RPL38, FOXN1, UMPS, PCDHB1,
DTNA, CTDNEP1, FAM215A, NME1, DENND4B, GAS8-AS1, KRTAP5-8, RFNG, TNMD, FAAP100, FAM86B1, SLC22A6, NPRL3, EPCAM
